Gene list: XL-147
Species: Homo sapiens
Database: Enrichr library LINCS L1000 Chem Pert Consensus Sigs
Set type: genes differentially expressed after treatment with a drug or compound
Resource: https://maayanlab.cloud/sigcom-lincs/#/Download

Up-regulated or higher (240):
NPY SYNJ2 ALDH3A2 PAK1IP1 MRPL9 PNKP GALNT7 SCNN1A SERINC5 NKX3-1 PTK6 CA2 LY6D SORD CALML5 VCAM1 MRTO4 KLK8 RAB25 SLC39A8 PHACTR4 NRP1 HOXB6 MZT2A AUTS2
NID2 POU2AF1 IARS2 RIOX2 PHGDH ANK3 SPRY2 AGR2 CREB3L1 MME CIRBP LAP3 POPDC3 EFNB2 SLC39A4 KLK11 CAV2 TFF1 KRT8 CST1 RND3 LARP1 RGS4 ADAMTS1 NEBL
PAX5 GALC HOXA10 SCGB2A1 STC1 SLC7A5 NEFH CAPN1 HSPA9 PLBD1 SSBP2 SRPX LEF1 CST6 TPM4 FOSL1 TUFT1 SH3YL1 HBB MMP9 SCGB1D2 SORL1 CCL2 CCDC86 NLRP2
RNH1 CRIP1 PTGES ASNS CAMK2N1 TACSTD2 STMN2 IL1RN COL6A1 PHYH PPM1H SERPINB5 SLC1A5 JCHAIN LYZ PAPSS2 EPHX1 LDB3 ANXA3 MMP12 S100A2 S100P NAV3 MAPK13 PYCR1
MLPH KCNE4 TRPV2 PLPP3 KDELR3 RPL36 COXFA4L2 PTPRM MID1IP1 LAMP5 QPCT METTL1 ATP5F1D SOX9 TRH MAPKAPK5 LARP6 DEPTOR GNG11 ZNF423 HK2 ANXA10 S100A14 CALML3 EPB41L4B
RBM3 CD79A PMP22 SHMT2 ZNF652 HLA-DPA1 CDCA4 IDO1 CSTA SLC7A11 EZR TMPRSS3 HMGA1 KRT19 STC2 CCNB1IP1 SERPINB2 OLFM4 CD40 CST7 DDIT4 AHNAK2 GJA1 GALNT12 ATP8B1
LAMP3 G0S2 EREG KLK10 NPIPB3 PITX1 CALB2 ZNF91 SPON2 EYA2 GPI ADIRF IGLL1 KCTD12 SPINT1 MAP7 FLG KLF4 EHF BANK1 WNT5A PLA2G4A KAT6A EPS8L1 VSNL1
CCL13 BHLHE41 CHAC1 TFF3 MUC5B ESRP1 COL6A2 ENPP2 PLPP2 DIP2C TRIM16 KLF5 COL6A3 CEACAM6 CXCL11 WASHC4 PEBP1 LSM5 CCND1 KRT14 CEBPG UBA1 STUB1 HPRT1 SNAI2
GOLM1 TARBP1 NUDT15 SLC25A6 CXCL9 TMPRSS4 RELB DSP EPHA4 GLTP COG7 GREM1 IL7R TIPARP SYT1 NUPR1 LPAR1 RHOBTB3 P2RX5 IFRD2 TGFBI DIPK1A HEBP2 BIK TFPI2
MRPS35 NMU STK39 ALDH3A1 ANXA1 PPDPF AGL PFKP TIAM1 PPP1R13B DHRS3 RSL1D1 SMAD6 XPOT SLC7A1

Down-regulated or lower (247):
COL4A5, EFEMP1, STAB1, ZC3HAV1, SPTSSA, MERTK, FBLN5, BAG3, MELK, SCGB1A1, CES1, CALCA, FGG, SPINK1, REC8, PGGHG, PBXIP1, SLC25A20, SLC30A1, FBXO3, ARID5B, JAKMIP2, INPP4A, A2M, MT1H,
TMEM59, ABCD3, PBLD, CASP10, RPS6KA5, DAPK1, PELI1, EFNA1, SIK1, MTM1, RXRA, LDLRAD4, NDC80, LACTB2, ALB, TRAPPC3, XPO7, SFRP4, CD300A, CSPG5, LXN, MT1F, RARRES1, FAM53C, OSBPL9,
ST6GAL1, MYH10, FABP1, DHCR24, ATF3, TMEM230, LAPTM5, RAD51C, TMEM94, LONP2, PLSCR1, REV3L, CD55, SERPINC1, RBP1, DTNA, SLC26A2, NCOA2, GABARAPL2, MT1HL1, SPR, CNOT4, FRZB, RBM34, AFP,
LBH, PCNA, MYRIP, FGB, SERPINA3, PLIN2, OPHN1, HMMR, LMO2, WBP1L, ARHGAP15, SIRT3, SCRG1, SAA4, LEPROT, FBXL12, TMT1A, MT1X, MT1G, DNAJA1, YPEL5, MTUS1, SNCA, TRIM22, LMO3,
NEDD9, CFI, VCP, CXCL2, VTCN1, SEC11A, PSMD10, ASXL2, CRELD2, OXTR, HELZ, TFPI, OBSL1, CHIC2, BTBD3, LBP, ABCC5, TBX2, EFHD1, CADM1, CXCL14, SORBS1, CRIPT, BEX3, FNBP1,
PDLIM2, AQP1, VWA5A, PDZK1IP1, GPC3, LST1, SNX10, DTX4, RNF38, PBX3, SFTPB, MED13, MAP3K8, PTP4A3, QPRT, DIRAS3, TUBA1A, ATP6V0E1, LYPD1, DNAJB4, IFIT1, SV2C, SALL2, HSPA1A, FABP7,
MYO6, THYN1, RBPMS, MOXD1, MMP7, FILIP1L, HSPA4L, PTHLH, LPCAT1, VPS26A, SYBU, IL27RA, ST3GAL6, PSIP1, TCF7L1, ATRN, ASCL1, TTR, TMEM14A, ACAD8, LPL, ITM2C, CP, MCOLN1, SECISBP2L,
IP6K2, EMP3, C1RL, PPP2R2B, ARID4B, TMEM255A, GSTA1, APOB, SH3BGRL, GTF2B, MT1E, NXF1, ZBTB20, PCSK1N, PCLAF, ABHD4, ATP1B2, GABARAPL1, KIF14, IL10RA, ALDH7A1, SERPINH1, CTSC, SDC3, SFTPA2,
STK10, MGP, TRIM14, SOD3, HMGB3, ABCB1, CCND2, TNFRSF10B, LTBP1, GAB2, MFGE8, PLK2, C4BPA, ARHGAP19, PEX11A, APOD, CDH2, MAST2, CSRP1, ZFAND6, MPP1, VPS4B, NR4A2, ZDHHC11, SERPING1,
DENND1B, NR2F2, RAB29, ITGB1BP1, C3, ALPK3, GLUL, TM4SF4, SCPEP1, IGFBP5, PPM1D, SCD5, NUDT9, RPS4Y1, BGN, TEX2, FASTKD5, CDKN1B, CHMP6, CGA, DMD, YES1
